Gene set: CPC006 HCC515 24H-BRD-K19295594-11.1
Species: Homo sapiens
Database: Enrichr library LINCS L1000 Chem Pert
Set type: genes differentially expressed after treatment with a drug or compound
Resource: https://clue.io/

Up-regulated or higher (23):
- FRZB (frizzled related protein)
- CCL25 (C-C motif chemokine ligand 25)
- MAIP1 (matrix AAA peptidase interacting protein 1)
- ANP32A (acidic nuclear phosphoprotein 32 family member A)
- TRIM13 (tripartite motif containing 13)
- JUN (Jun proto-oncogene, AP-1 transcription factor subunit)
- RBM15B (RNA binding motif protein 15B)
- CDKN2D (cyclin dependent kinase inhibitor 2D)
- GCLC (glutamate-cysteine ligase catalytic subunit)
- GHR (growth hormone receptor)
- IGF1R (insulin like growth factor 1 receptor)
- GAPDH (glyceraldehyde-3-phosphate dehydrogenase)
- C2CD5 (C2 calcium dependent domain containing 5)
- PAIP1 (poly(A) binding protein interacting protein 1)
- ADCY2 (adenylate cyclase 2)
- GRN (granulin precursor)
- SNCA (synuclein alpha)
- CUL4B (cullin 4B)
- INF2 (inverted formin 2)
- ADH5 (alcohol dehydrogenase 5 (class III), chi polypeptide)
- HSD17B11 (hydroxysteroid 17-beta dehydrogenase 11)
- BTBD2 (BTB domain containing 2)
- BIRC2 (baculoviral IAP repeat containing 2)

Down-regulated or lower (25):
- AMD1 (adenosylmethionine decarboxylase 1)
- B3GALT1 (beta-1,3-galactosyltransferase 1)
- CACNA1I (calcium voltage-gated channel subunit alpha1 I)
- CALR (calreticulin)
- CALU (calumenin)
- CASK (calcium/calmodulin dependent serine protein kinase)
- CD81 (CD81 molecule)
- CDC16 (cell division cycle 16)
- CEACAM3 (CEA cell adhesion molecule 3)
- CLN3 (CLN3 lysosomal/endosomal transmembrane protein, battenin)
- DNPH1 (2'-deoxynucleoside 5'-phosphate N-hydrolase 1)
- EED (embryonic ectoderm development)
- EIF4EBP1 (eukaryotic translation initiation factor 4E binding protein 1)
- ELK4 (ETS transcription factor ELK4)
- ETV5 (ETS variant transcription factor 5)
- FOLH1 (folate hydrolase 1)
- FXYD3 (FXYD domain containing ion transport regulator 3)
- GM2A (ganglioside GM2 activator)
- GPX7 (glutathione peroxidase 7)
- HSPH1 (heat shock protein family H (Hsp110) member 1)
- IARS2 (isoleucyl-tRNA synthetase 2, mitochondrial)
- MELK (maternal embryonic leucine zipper kinase)
- NTRK2 (neurotrophic receptor tyrosine kinase 2)
- OXCT1 (3-oxoacid CoA-transferase 1)
- SMIM2 (small integral membrane protein 2)
